chlorotrianisene
Homo sapiens, Harmonizome dataset LINCS L1000 CMAP Chemical Perturbation Consensus Signatures

Set type: small molecule perturbation
Association: gene-small molecule associations by differential expression of gene following small molecule perturbation
Measurement: gene expression by L1000 assay

Increased expression (1):
TLR4
